Organism: Mus musculus
Source: Enrichr library RummaGEO DrugPerturbations 2025
Set type: genes differentially expressed after treatment with a drug or compound
Resource: https://rummageo.com/

Up-regulated or higher (570):
Wdr55, Cops7a, Hs1bp3, S100a10, Slc5a12, Rbp2, Hsd17b2, Nek6, Myc, Smpd2, Rdm1, Mrps25, Actc1, Barx2, Carmil1, Gltp, Tyk2, Kcnip2, Hspe1, Rnpep, Alg12, Acp6, Hacd2, Vnn1, Phyh,
Cant1, Nat9, B4galt4, Gck, Uqcrb, Dynll1, Mlxipl, Rpl39, Mocs2, Hspb1, Slc26a3, Cs, Utp11, Stat6, Idh3b, Arhgap17, Cnnm4, Ndufc2, Naca, Gsdmd, Dgat1, Coa5, Rb1, Bcas1, Mapk13,
Dqx1, Tmem80, Atp5f1e, Mib2, Pef1, Nars2, Atxn2l, Ogdh, Pglyrp1, Cdk10, Fam120b, Kmt5a, Gsto1, Rplp1, Wars2, Atp5me, Cdpf1, Rrbp1, Cdk5, Ndufb6, Coro2a, Rp2, Hnrnpu, Nt5c, Dus2,
Pgls, Rps18, Noxa1, Creb1, Ppm1j, Ano7, Dhrs11, Gmip, Picalm, Cgn, Clcn2, Timmdc1, Hspa8, Guca2b, Sst, Ogfod1, Rpl36a, Pcgf6, Mrpl15, Isx, Etfbkmt, Fermt1, Mllt10, Tmem150b, Tkfc,
Cox7a2, Fam114a2, Dnm1, Cyb5d2, Nit1, Gpt, Xiap, Hibch, Kdg4, Fastkd2, Adtrp, Rexo2, Slc35a5, Kcnk12, Ppp1r14d, Tmem126b, Cobl, Rbm5, Emg1, Gigyf2, Slc26a11, Mocos, Lpcat4, Ube4a, H2aj,
Ints3, Ovol1, Tmem126a, Chordc1, Rps8, Nyap1, Fubp1, Prxl2b, Ubqln4, Taf1c, Slc30a10, Polr2f, Jrk, Rplp2, Pgm3, Ddah1, Cdk2ap2, Atp5pb, Tmem181a, Styk1, Cdc42bpg, Slc35f2, Itgb6, Actb, Ampd3,
Nadsyn1, Uqcr11, Myl12b, Cox7c, Mrps33, Prkcd, Mtrf1l, Cers6, Sec24c, Cyb5a, Brpf3, Tmc6, Vdac1, Plec, Ech1, Mgat4c, Serf2, Hps5, Sema6a, Coro7, Mrpl42, Tra2a, Trappc14, Rap1gap, Lrrc4,
Nkx3-1, Atp2b1, Bspry, Srpk1, Mpp1, Arhgap27, Golt1a, Ndufab1, Pof1b, Plekhh1, Inppl1, Dock5, Mthfsd, Tmem150a, Mtg2, Mrps15, Pepd, Rimbp2, C2cd2, Ap3s1, Taf12, Mettl3, Gpt2, Mfn1, Inpp5j,
Pafah2, Mllt3, Sh3yl1, Slc18b1, Sco2, Hikeshi, Chek2, Txn1, Dstn, Usp15, Stard3nl, Znhit1, Ripk3, Sult1b1, Baiap2l2, Fam120a, Rabggtb, Ddc, Slc34a2, Irf3, Mrpl24, Vrk3, Bhlha15, Rhebl1, Rps29,
Cdk11b, A1cf, Lonp2, Wdr46, Creld2, Rai14, H2ac25, Flot1, Tvp23b, Ephx2, Polb, Pmm2, Ppm1h, Cox7b, Cmbl, Gfm2, Lrrc26, Ccdc120, Czib, Slc12a8, Hibadh, Fbxl22, Abhd11, Marveld3, Aldoa,
Ndufa5, Mrpl38, Atp5mf, Slc26a6, Lima1, Unc13b, Eps15l1, Plek2, Erich4, Chchd10, Muc3a, Thumpd3, Trim40, Nlrc4, Phgr1, Hsd17b11, Lclat1, Vmp1, Rab3gap2, Dgka, Arpin, Myo1a, Tpd52, Coa3, Zzef1,
Fastk, Sh3d19, Ndufaf6, Prss8, Tjp3, Cndp1, Retsat, Rexo4, Tm6sf2, Anpep, Rbm10, Rpain, Pkp4, Epb41l4b, Scp2, Pdss2, Arhgef18, Spns1, Ank1, G3bp1, Acadm, Tepsin, Cisd1, Snrnp48, Vegfa,
Comtd1, Rpl38, Ifrd2, Prr15l, Coa4, Rap2c, Sult2b1, Pudp, Tmem94, Agpat1, Stk16, Pick1, Eif4ebp3, Rnf152, Cnih4, Apeh, Hsdl2, Mavs, Fkbp2, Oxsr1, Plpp2, Josd2, Cftr, Irf2, Nek8,
Ldb3, Btf3, Hsd17b4, Agpat4, Timm44, Pnpla6, Pgm1, Stk25, Acadvl, Aqp7, Rps20, Slc5a8, Atp5mj, Ndufa1, Cog6, Oma1, Adap1, Ms4a8a, Slc25a22, Rpe, Chka, Ncor1, Phospho1, Ier3, Plcb3,
Slc34a1, Pde6d, Agr2, Mplkip, Fntb, Nostrin, Mettl8, Rpl7a, Stap2, Luc7l, Mtmr11, Papola, Trappc13, Acaa1a, Mapre3, Prdm9, Rheb, Trmt1l, Ttc39a, Ccnh, Farsb, Hsf1, Slc25a20, Ift80, Miga2,
Stx4a, Card19, Smco4, Glrx3, Actr3, Flad1, Recql5, Cyb561a3, Aprt, Coxfa4, Lamtor2, Ahnak, Chn2, Lrrc19, Slc35f5, Dbndd2, B3galnt2, Atp1b1, Pgap6, Macir, Golph3l, Dvl1, Tmem183a, Tardbp, Mfsd8,
Abcd1, Tm4sf4, Myo1e, Pigr, Oxsm, Piga, Nek1, Cenpv, Gripap1, Dpp4, Specc1l, Dnajb2, Fbxl19, Slc30a6, Gcsh, Fam50a, Sptssa, Krcc1, Hgfac, Tonsl, Gramd2b, Efhc1, Tmem186, Ankle1, Hmgcs2,
Usp10, Eci1, Vdr, Spice1, Esrp1, St13, Plekhj1, Rab30, Tm4sf5, Atp5po, Rrp7a, Mttp, Slc37a1, Fam78a, Mmaa, Sod1, Gbf1, Tnfrsf12a, Vapa, St6galnac2, Ccl25, Ptcd3, Tpra1, Slc39a9, Npepps,
Mgst3, Tep1, Dpy30, Sdc1, Scin, Cln5, Tarbp2, Noc2l, Wnk4, U2af2, Eps8l2, Klc4, Nr1h3, Fmo5, Ralgapa2, Gsdme, Diaph1, Ercc1, Pex6, Mcu, Cdc42ep5, Riox2, Tfpi2, Mgst2, Heatr5a,
Pdzk1, Mrpl52, Anxa4, Ppp1r11, Ahcyl2, Kctd21, Septin5, Tmco6, Tph1, Cisd3, Rnf214, Zbtb40, Csnk2a1, Pigv, Atg3, Fabp2, Slc13a2, Foxh1, Gpa33, Ciao1, Ehbp1l1, Dao, Vil1, Crip1, Kcne3,
Ydjc, Cgref1, Fer, Eps8, Esrp2, Fam185a, Pabpn1, Mep1b, Hnf4g, Slc31a2, Gch1, Slc6a18, Ccl28, Hmces, Gga1, Adprm, Ptk6, Gdi1, Lxn, Scrib, Pnp, Gnb1, S100g, Ppcdc, Prkag2,
Adck5, St3gal4, Krt20, Ccdc191, Taf13, Atp10b, Tufm, Slc25a37, Lasp1, Hoxb6, Dxo, Abcc5, Pfn1, Atg4c, Acy1, Mat2a, Pigq, Tmigd1, Adamtsl5, Rmnd1, Rtkn, Rps24, Caprin1, Slc52a2, Tubal3,
Noxo1, Liph, Cox6a1, Fbxl5, Decr2, Atp13a1, Dgkq, Gadd45g, Ptges3, Mdh1, Gramd1b, Pld1, Fam13b, Ap3d1, Parp4, Ptgr2, Mtf2, Atp5mk, Dars1, Plekha6

Down-regulated or lower (756):
Kcp, Cnn3, Cdc42bpa, Rbm18, Sin3a, Dact1, Pip5k1c, Col4a2, Sema4c, Fzd2, Angptl1, Map3k7, Paxip1, Degs1, Tmx4, Zyg11b, Tbx2, Zc3h13, Rab11fip2, Slc11a2, Bptf, Ddx6, Cemip, Plxnd1, Rab43,
Armcx2, Foxf1, Elf2, Fstl4, Tshz3, Sall2, Zranb1, Rapgef1, Slc25a32, Aph1b, Chaf1b, Emilin3, Reep1, Zswim1, Stc1, Map2k7, Reep5, Axl, Wnt5b, Atmin, ZNF395, Prss57, Mcm9, Prickle2, Tor1aip1,
POM121C, Usp6nl, Arsb, Prickle1, Maml1, St6galnac3, Ldb2, Vstm4, Sh3pxd2b, Angpt1, Ldlrad4, Fasn, Rnf6, Bend5, Rrn3, Mvb12b, Padi3, Uri1, Ppp2r3a, Xrn1, Sephs1, Cibar1, Rgs6, Sfrp1, Tet1,
Snx11, Lpar4, Asap3, Il22ra2, Hapstr1, Nkd1, Spopl, Trpc1, Sp2, Aif1l, Cirbp, Pcdhgb4, Usp22, Ngfr, Cpq, Tef, Gpc6, Hmcn1, Fbxo11, Sfxn2, Nde1, Zc3hc1, Gli1, Hs2st1, Tmem218,
Cplx2, Astn2, Rspo3, Hhip, Mxra8, Tspan6, Sntb2, Iqcb1, Msrb3, Rnf2, Rbfox2, Rev1, Gprin2, Fam167a, Foxj2, Trib3, Casp3, Jmy, Cnst, Atxn1l, Kcng1, Rnf144a, Camk2g, Pkdcc, Rasl11b,
Plcb1, ZNF221, Npnt, Bckdha, Id4, Sdk1, Rabgap1, Fto, Hpse2, Podxl2, Pcyox1, Jag1, Aldh5a1, Tada2b, Caskin2, Sdk2, Hcfc1, ZNF362, Ldb1, Cnn2, Enho, Tob2, Col9a2, Trim35, Xxylt1,
Rnf169, Lix1l, Dcaf5, Pdzrn3, Fermt2, Ccnyl1, Cux1, Zfp652, Homez, Phf14, Gnpda2, Smad5, Angptl2, Jdp2, Tbc1d1, Lrch1, Olfml3, Hp1bp3, Kif26a, Pip4k2a, Wdr33, Erap1, Zfp553, Endod1, Tcf3,
Samd14, Rbpj, Kbtbd2, Tst, Btbd3, Ntn1, Lpp, Lrp3, Mtcl2, Mocs1, Rcn2, Mex3d, Mia3, Ctdsp2, Echs1, Entrep1, Kctd9, Ppil4, Mbtd1, Rest, Osbpl5, Tmem167b, Sigmar1, Pskh1, ZNF251,
Zfp518b, Vangl1, Adcy9, Gnaq, Dennd11, Sapcd2, Manba, Fam204a, Shisal1, Dtnbp1, Nt5c2, Serpine2, Eid1, Arid1b, Porcn, Fam168b, Slc25a12, Slc46a1, Nin, Pygb, Asxl3, Rnase12, Pcdh7, Fads1, Galc,
Vasn, Slc20a2, Enox2, Slc36a4, Ctnnbip1, Ranbp17, Ext2, Srrm1, Frs2, Notch1, Kcnb1, Ankrd50, Tmem178, Zfp516, Pxn, Ctnnal1, Trafd1, Rprd2, Zfp629, Mex3b, Upf2, Nenf, Ubxn7, Hnrnpdl, Gna12,
Ubr7, Tbcd, Tent4a, Spindoc, Cd81, Gabpa, Thsd4, Rab11fip5, Sh3bp5l, Cntln, Lamc1, Fam124a, Cwc22, Lrrc10b, Narf, Rab12, Bmpr2, Kctd10, Pth1r, Sap30bp, Rin2, Mgll, Qki, Neo1, Hpn,
Rgma, Tmem200b, Rgs12, ZNF282, Kmt2b, Lancl2, Il17d, Efna5, Taf9b, Mcam, Zfp28, Gpc3, Tesk1, Nfix, Mtss2, Zkscan17, Abi3bp, Pard6g, Snx19, Garre1, Dstyk, Txnrd3, Zbtb47, Emc8, Cwc25,
Rev3l, Fkbp1b, Fbxo21, Cntn3, Tfdp2, Phf13, Brd3, Mfap3l, Ccny, Sgce, Sesn3, Nr1d1, Kctd13, Pygo1, Socs7, Cnep1r1, Smarce1, Vhl, Dhx36, Fzd8, Dcp1a, Gja1, Bmp1, Zcchc24, Tbcel,
Kcne5, Syne3, Kdm3a, Col23a1, Icam1, Arhgap40, Tead2, Sufu, Tril, Zfp146, Cfap36, Grem1, Sfmbt2, Ror2, Ror1, Rora, Pogk, Pias3, Kdm2b, Extl3, Thbs4, Zfp90, Robo2, Prokr1, Tspan18, Wnt5a, Col4a1,
Fap, Zfhx3, Hoxc8, Large1, Vars1, Prkar2b, Cul9, Twsg1, Prrc2b, Igf2, Tnks, Ltbp1, Daam2, Kif26b, Hycc1, Tcf15, Med31, Ptpra, Asap2, Xab2, Dbp, Lcp1, Plekhm2, Tm7sf3, Wasf3,
Afp, Slc35e4, Ccdc117, Vamp2, Exoc4, Cd276, Mbtps1, Inka2, Ncoa1, Man1a2, Zbtb42, Ghrl, Ikbip, Pcdh12, Gabrb3, Cxcl14, Bcl7a, N4bp3, Epas1, Hlf, Itih5, Eif5a2, Tcerg1, Phc1, Tmem64, Dct,
Hcls1, Zfp354c, Sox8, Syngr1, Rnf122, Glg1, Sipa1l2, Cyth3, Patz1, Adamts17, Tent2, Rtf1, Nptxr, Tnk2, Acat1, Uck1, Klf12, Trim67, Tatdn2, Vangl2, Dennd2a, Ubox5, Zfp740, Zdhhc20, Traf6,
Snrnp200, Brf2, Trip6, Col26a1, Itprid2, Iffo1, Lrig2, Rbms3, Fxr1, Nbea, Gab2, Aff4, Slc24a3, Cog3, ZNF646, Odf2, F2r, Ercc5, Elk4, Pdp2, Dmwd, Zmym4, Pard3b, Rgs7bp, Zscan25,
Rab31, Zfp503, Hgsnat, Tspan9, Kirrel1, Epm2a, Smyd3, Prkacb, Scarb2, Tlk1, Ndst1, Xylt1, Pex11b, Parn, Sel1l, Zbtb39, Zcchc14, Tacc1, Cxcl13, Srgap3, Marveld1, Pde8a, Crtc1, Tut4, Mctp1,
Ncam1, Dchs1, Stimate, Sox4, Ptpn11, Mdfi, Resf1, Usp49, Tspan3, Ctdspl2, Map3k3, B4galt2, Ptgfrn, Wfdc1, Myo1b, Fzd1, Pls3, Capsl, Cacng7, Dag1, Mnat1, Fzd4, Brd2, Gria1, Slc41a3,
Dek, Man2b1, Prr5, Spats2, Crbn, Rxylt1, Robo1, Dhx8, Aldoc, Cttnbp2, Slco1c1, Rab19, Crtc3, Aff2, Dop1a, Pacc1, Piwil2, Acp3, Plcg1, Ccdc122, Sp1, Fam222a, Evi5, Ptar1, Pros1,
Kics2, Ric1, Brox, Cdk19, Col16a1, Notum, Zbtb35, Frem1, KIAA1755, Dennd5a, Cbfa2t2, Plk2, Wdr26, Gpr180, Tmem26, Clec2l, Kctd20, Itga9, Gtf3c4, Gpc4, Abl1, Rnf139, Nphp1, Dennd3, Taf3,
Smurf1, Spns2, Magee1, Ccdc3, Zswim4, Kcns3, Spats2l, Serinc1, Dock9, Pcbp4, Tmem106b, Kctd15, Skic8, St8sia2, Olfml1, Mapk9, Inafm1, Bmf, Zbtb8a, Arhgap23, Jph1, Galnt18, Emp2, Susd1, Lamb1,
Armc7, Folr1, Wwc2, Setdb2, Adamts7, Aoah, Cckar, Pou6f1, Rnf146, Sulf2, Sh3tc1, Ciart, Cpb1, Exoc2, Aplnr, Gmnn, Tshz1, Rnf4, Nlgn3, Serinc5, Slco2a1, Fbxo17, Xpc, Reps1, Scube2,
Pde4a, Rps6ka4, Map4k5, Amotl1, Gabpb1, Lims1, Armcx5, Sdc3, Lrch2, Zfp711, Foxl1, Sash1, Frem2, Matr3, Fbxl17, Setbp1, Igsf10, Mterf3, Atrnl1, Pgrmc2, Fgfrl1, Kdm4b, Tmem63a, Mdk, Armcx4,
Adamts19, Abi2, Pou2f1, Pdgfb, Colgalt1, Jph2, Emid1, Wipi1, Nrep, Inafm2, Polr3f, Trim56, Lmo4, Klf13, Tmem132b, Adi1, Zfp609, Lrpap1, Nrp2, Timp3, Numbl, Kidins220, Maged1, Commd10, Armc9,
Hinfp, Lama4, Ptk7, Ccdc8, ZNF25, Anxa6, Ccdc88c, Klhdc10, Sil1, Nfrkb, Arhgef17, Adgra2, Eif2ak2, Ctsh, Camsap2, Pxdn, ZNF777, Mbd4, Setd2, Flot2, Pik3r3, Adgrb3, Ephb3, Atp13a2, Pik3c3,
Cdh2, Gpr137b, Sox12, Tnfrsf19, Cdk14, Hsd17b13, Aldh2, Dicer1, Tubgcp3, Cercam, Pgam2, Mpzl1, Aagab, Zfp618, Fzd6, Ttc23, Tapt1, Prpf19, Tmem44, Phlpp1, Lpin1, Fam171a1, Tanc2, Bcl9, Atp11c,
Rhobtb3, Smarcd1, Macroh2a2, Pcif1, Cxcl12, Tcf20, Zfp316, Samtor, Gpc1, Hnrnpl, Gjd3, Hao1, Peli2, Pcdhb14, Il17rd, Rtl6, Faxc, Cdc40, Bbx, Cep128, Dact3, Nek7, Zmat3, Zfp41, Sdc2,
Mfap2, Sesn2, Trp53inp1, Lect2, Mmp11, Wdr6, Psma1, Cttnbp2nl, Parp12, Ski, Mtmr3, Ptprm, Sprtn, Gas1, Kdm4a, Kcnmb2, Klhdc9, Itga7, Dgcr2, Tbc1d16, Tenm4, Cactin, Chic2, Emilin1, Hspg2,
Maged2, Clstn2, Tmem268

Gene set: GSE193177 1 V 3 ST266 MOUSE
Study: GSE193177
